# BRD-K10882151_BO2 (inhibits RAD51)_HA1E_6.0_h_40.0_um

Organism: Homo sapiens
Source: Harmonizome dataset LINCS L1000 CMAP Signatures of Differentially Expressed Genes for Small Molecules
Set type: small molecule perturbation
Association: gene-small molecule associations by differential expression of gene following small molecule perturbation
Measurement: gene expression by L1000 assay

Increased expression (24):
HSPA1A, HK2, HMOX1, MAP4K4, NQO2, BCL6, DDX3Y, CD52, GPI, DDIT4, KDM5D, HSPA6, BAG3, RPS4Y1, PPBP, SLC2A3, 1060P11.3, CTH, MUC4, BNIP3, INSIG1, DNAJB1, EIF1AY, NEFL

Decreased expression (26):
- ACTG2 (actin gamma 2, smooth muscle)
- AHR (aryl hydrocarbon receptor)
- BMI1 (BMI1 proto-oncogene, polycomb ring finger)
- CAV1 (caveolin 1)
- CBR3 (carbonyl reductase 3)
- CCL2 (C-C motif chemokine ligand 2)
- CCN1 (cellular communication network factor 1)
- CYTH1 (cytohesin 1)
- DKK3 (dickkopf Wnt signaling pathway inhibitor 3)
- HOXA10 (homeobox A10)
- HOXA5 (homeobox A5)
- IER3 (immediate early response 3)
- LAMP5 (lysosome associated membrane protein 5)
- LIMA1 (LIM domain and actin binding 1)
- NFKBIA (NFKB inhibitor alpha)
- PALLD (palladin, cytoskeletal associated protein)
- PBX3 (PBX homeobox 3)
- RAB11FIP1 (RAB11 family interacting protein 1)
- RHOBTB3 (Rho related BTB domain containing 3)
- SDC2 (syndecan 2)
- SEMA3C (semaphorin 3C)
- SERPINA5 (serpin family A member 5)
- SOX4 (SRY-box transcription factor 4)
- TFAP2A (transcription factor AP-2 alpha)
- TFRC (transferrin receptor)
- XIST (X inactive specific transcript)
